# EPHX2

Organism: Homo sapiens
Source: Harmonizome dataset LINCS L1000 CMAP CRISPR Knockout Consensus Signatures
Set type: gene perturbation
Association: gene-gene associations by differential expression of gene A following perturbation of gene B
Measurement: gene expression by L1000 assay

epoxide hydrolase 2, cytoplasmic. This gene encodes a member of the epoxide hydrolase family. The protein, found in both the cytosol and peroxisomes, binds to specific epoxides and converts them to the corresponding dihydrodiols. Mutations in this gene have been associated with familial hypercholesterolemia. Alternatively spliced transcript variants have been described. [provided by RefSeq, Feb 2012] (NCBI Entrez Gene Database, 2053)

Increased expression (249):
GNAS, KRT19, IGFBP5, SIRT3, SELENOP, FGFR3, SPINK1, DCK, DSP, IPO13, EPCAM, S100A2, GLUL, HPRT1, ALB, TMT1A, EFHD1, RAD23B, CHKB, MAT2B, GSTA1, SERPINA5, GLUD2, ZNF395, TMEM176A,
APOA1, TGIF1, PSMA1, TMEM176B, PDCD10, HIRA, MYL12B, CFI, F2RL1, SDC2, RCN2, GLO1, ZDHHC6, MPC2, HOPX, CTSZ, RAMP1, IGFBP2, CLEC2B, AREG, MAP7, EMP1, IL17RB, TTR, GLOD4,
TM4SF1, CLDN7, UXT, GRK2, TMEM126B, LGALS3, AP3S1, DAXX, CLDND1, CDC42, VTCN1, BAMBI, PEG10, SWAP70, BEX1, DLK1, WASF1, SNAI2, ANKS1B, GGH, AKR1C3, DKK1, TMEM70, PERP, TDP2,
SPTSSA, DDAH1, TSPAN6, RGS4, SLBP, ALDH3A2, TRAM1, CRLF1, PSMA2, PCOLCE, SC5D, NDUFV2, CASP7, APOBEC3G, CALD1, SRP9, AHSG, MRPL13, ID2, ACSL5, PSMA6, MRPL18, C11orf58, SCN3A, APOA2,
ADIRF, TPSAB1, CHMP5, APLP2, MT3, A2M, YWHAH, SMYD2, ATG5, RNASE1, CNN3, AOC1, FAM3C, MOCS2, CD99, MPC1, CAPRIN1, PEG3, RBX1, TACSTD2, MAPK1, DMAC2L, NRGN, MYCBP, LRRC17,
ATP6V1C1, SMURF2, FABP1, SLC38A2, GSTM3, CCNG2, PIK3CA, NPM1, LAMP5, HSD11B2, TMEM50B, DAZAP2, IL1R1, DNALI1, CAPZA2, COMP, POLG2, HNMT, GADD45A, CLDN3, RAB25, ABHD3, EPS8, DLX5, LDHA,
KRT5, PRDX3, CCK, APOM, ANXA4, APOH, PTPRO, SDHD, SLC35E3, COMMD10, NDUFB5, GSTO1, FOXG1, ABCD3, CLDN4, AMDHD2, CDH11, SCGB2A1, SELENOF, COMMD8, SMAGP, PDIA3, S100A10, ZNF277, ITFG1,
DYNC1I1, C21orf91, ITGA2, WFDC2, CCNC, CGRRF1, ENC1, MT1E, ACTR2, LYN, ITPR1, DLAT, CYB5R4, RPA3, TSPAN1, H1-2, CAMK2N1, MTCH2, ASGR2, NT5E, SERPINA1, ERH, MMP11, RIDA, MXRA7,
EDN3, PLPPR4, BAG2, NDUFB6, RAB5C, GLUD1, CNOT8, TMEM106B, PTP4A1, GTF2I, SLC25A22, GOT1, GPR37, NHERF1, TYMS, LMBRD1, SPINK2, AMBP, MARCHF5, CHN2, APOC3, ESRP1, TUBA3D, VSNL1, PEX2,
PDP1, GAMT, UFD1, SLC14A1, GFAP, SUMO1, EXOC5, SKAP2, THY1, GTF2A2, SATB2, NMU, HOXC6, HK2, SLC38A1, EXPH5, ANPEP, SNRPG, FOLR1, SERPINF1, ITM2C, CD200, SCGB1D2, ZG16

Decreased expression (250):
CXCL5, SYNM, PIP, TCN1, CXCL1, FABP4, SORBS1, PDZK1IP1, BASP1, TNFAIP3, JMJD6, SRGN, NTS, TCIM, MFAP5, CHRDL1, ACSL1, TNFAIP2, TFF1, SRPX, SCUBE2, GAS1, SFRP1, SIK1, QKI,
GPX3, AGTR1, HCLS1, MRPS16, RABEP2, RGS1, NR4A2, RET, NRIP3, CD36, ARHGEF10, AHNAK2, TPM2, PXDN, SYNGR3, HMG20B, KLHL21, UBR4, USP7, TSPYL5, TNFSF10, NOTCH2NLA, IRS2, HERC5, PBX1,
RBPMS, DES, CSGALNACT1, DACH1, EPB41L3, SMTN, PIK3CD, PTK2, ZBTB20, CYP1B1, ADIPOQ, TSPO, GREM1, EEF1A2, CELF2, NRCAM, RPS4Y1, CXCL8, AIM2, TUFT1, NEFH, BMP2, PIP4K2A, PBX3, MCAM,
TNFRSF10B, TNC, CXCL6, ALDH1A1, GALNT7, RARRES1, ME1, S100A9, AQP3, VWF, TTC28, COL4A1, IL32, MX1, TBC1D8, HK1, MSRB2, ANO10, BST2, CRYBG3, FHL1, MMP1, PRUNE2, KRT14, BIRC3,
FRY, CALML5, KANK1, LIPG, LTBP2, LCP1, CD40, ATP8B1, IL15, TIMP4, AFF1, CD163, GALNT14, NOVA1, SLC12A2, HSPB8, CARMIL1, EFNB2, IKBKE, XAF1, RCAN1, KLC1, COL4A5, SRC, TAC1,
TNS1, MAPKAPK2, ALG13, TNIK, OXTR, STUB1, GUSBP3, MMP3, SLC43A3, CRYAB, TBC1D4, AKR1B1, RASIP1, ITGB3, MAP4K4, DMD, AKAP12, ICAM2, AXL, IFI27, S100A12, JMJD1C, ACKR3, COL1A1, PALMD,
MYH10, NID2, ITK, MGLL, RTN1, ZNF91, PLXNC1, ABCA1, PDZD2, PLAT, HERC6, S100P, ADAMTS1, SACS, ECHDC2, BIN1, LAMA4, EDNRB, SLC24A3, FMO2, SEMA4D, GPC4, ZC3H12A, FYCO1, MS4A4A,
CXCL2, WDFY3, COG7, ERBB2, ADGRG6, SPART, CRISP3, LEPR, NFIB, CYBB, SLTM, DPT, PDLIM5, S100A8, RPS6KA1, ZNF160, EPRS1, SAMD4A, MX2, OAS1, RUFY2, P4HTM, MLPH, FBXW12, ARMCX1,
IRAK3, RAPGEF2, DNAJB2, PCGF2, SPAG1, SIDT2, CHEK2, MVP, LAMC1, PACSIN2, ROBO1, CLGN, ADGRL2, MAST4, HSPA1A, ADRB2, NKG7, ISG15, MCOLN1, ECPAS, SLAMF1, DST, GIMAP4, DMXL2, MACF1,
VNN1, CAV2, CALCA, PSAP, TSPAN15, HSPG2, PIEZO1, SH3BP5, FOSB, IFI6, ACADVL, HBEGF, SLC25A37, ADAMTS5, RHOF, ENTPD4, LCK, LYZ, MBD1, CSF2RB, FBN2, SEMA3F, FN1, RABAC1, CYP24A1

Link: https://ncbi.nlm.nih.gov/gene/2053
